Set: CAV1_KO_GDS3551_366_mouse_mouse heart
Species: Mus musculus (genes given as human orthologs)
Database: Harmonizome dataset GEO Signatures of Differentially Expressed Genes for Gene Perturbations
Study: GDS3551
Link: http://www.ncbi.nlm.nih.gov/geo/query/acc.cgi?acc=GDS3551
Set type: gene perturbation
Association: gene-gene associations by differential expression of gene A following perturbation of gene B
Measurement: gene expression by microarray

Increased expression (172):
ABT1, ACER1, ACP6, ACSM3, ADAMTS18, ADIPOQ, AFF1, AHCYL1, ALDOB, APBB1IP, AQP4, ARHGAP21, ARRDC2, BTBD1, C1QL1, CAGE1, CAMK2G, CAP2, CAPNS2, CAV1, CCNB1IP1, CCNL2, CDC42SE2, CDH18, CDO1,
CDV3, CEP19, CHCHD2, CHPF, CHURC1, CIDEB, CINP, CISH, CLEC3B, CLINT1, CLNK, CMKLR1, CNOT10, COPS7B, CRHBP, CXCL14, CYP4B1, DCTN6, DENND2C, DUSP14, DUSP8, EIF4H, ERCC6L2, EVC2, F8,
FAM171A2, FGFBP3, FUNDC2, GCHFR, GDPD3, GGPS1, GMNN, GNG7, GPR149, GRK2, GTPBP4, H3C15, H3C3, HARBI1, HDDC3, HHIP, HS3ST2, IDE, IER3, KIAA0586, KIAA1143, KLC4, KLF13, KLF6, KRT14,
LCK, MAN2A2, MAP3K5, MBOAT2, MED16, MED25, MTO1, MUC15, NAGK, NCBP2, NECAB1, NELFA, NMB, NT5DC3, NTF3, NTSR2, NUDT14, OTUD6B, PCGF3, PCK1, PDE7A, PER2, PFKFB1, PHLDA1, PIAS1,
PIK3AP1, PKD2L2, PLAU, PON1, PRKAR2B, PSMB3, PSORS1C2, PTCRA, PUM1, RAB40B, RAMAC, RARB, REG1B, RER1, RGS5, RGS7, RNASE1, ROGDI, SCARF2, SCFD2, SCGB1A1, SCGB3A2, SESN2, SETX, SGK1,
SIDT2, SLC15A2, SLC27A2, SLC36A2, SLC4A7, SMG1, SNAP47, SNRPB2, SNX19, SORCS2, SOST, SOX5, STARD10, STBD1, SUPT16H, SUPT5H, TFG, TFPT, THEM5, TLR9, TMCO5A, TMEM127, TMEM132D, TMEM134, TMEM259,
TMEM45B, TMPRSS13, TNNT1, TOPORS, TPTE2, TRIM9, TSPAN10, TTYH1, TYR, UCP1, UNC119, USP48, VPS37A, VPS4A, WDR12, WFDC5, ZFYVE9, ZNF148, ZNF282, ZNF318, ZNF496, ZNRF2

Decreased expression (298):
A2M, AACS, ABRAXAS2, ACOT11, ACOT8, ACRBP, ADAM17, ADCY4, ADGRG3, ADH1C, ADM, ADSS2, AHNAK2, AIF1, ALDH1A2, ALDH1L1, ALG5, ALPK3, ANG, ANKRD22, ANKRD23, ANKRD39, APBA2, APLNR, AQP2,
ARFGEF3, ASPN, ATP2A3, ATP8B1, B3GALNT1, BCL6B, BICC1, BNC1, C1QTNF9B, C2, CA13, CAPG, CASD1, CASP4, CAVIN3, CCL2, CCM2, CCR1, CCR2, CD109, CD14, CD34, CD74, CD9, CDH11,
CDK5RAP3, CEMIP2, CENPT, CILP, CIT, CLDN15, CLDN5, CLEC7A, CNGA2, COG7, COL14A1, COL18A1, COL1A1, COL3A1, COL4A1, COL5A2, COL6A1, COL6A2, COL6A3, COLEC11, COMMD4, COMP, CPNE9, CREB3L1, CREBBP,
CTHRC1, CXCL13, DAGLB, DCBLD1, DDX24, DMKN, DRC1, DSE, DTYMK, EBF4, ECSCR, EGR1, ENTPD1, EPHB6, EPHX1, EXOC1, F2R, FAM163B, FKBP8, FOS, FOXC1, FOXC2, FRZB, FSTL1, FXYD5,
FXYD6, GALNT18, GARIN1B, GBP2, GDA, GIMAP8, GLI2, GMIP, GPATCH11, GPM6A, GPR180, GTF3C5, GYG1, H19, HDC, HID1, HIPK3, HLA-DQA1, HLA-DQB1, HLA-DRB5, HMCN1, HOMER2, HOXB2, HS6ST1, HSBP1,
HTATIP2, HYDIN, IGFBP5, IL2RG, INF2, ING1, INSIG1, IRF6, IRF8, IRGM, ITGA6, ITGB6, ITGBL1, ITIH5, KALRN, KCNC2, KCNV2, KHDC4, KLF10, KLHL4, KLRB1, LCP1, LDB2, LGALS3, LIMD1,
LIN28A, LOC102723475, LRATD1, LRRN4, LSM11, LY86, LYVE1, MCAM, MET, METTL16, MICU1, MIGA1, MINDY3, MPEG1, MTMR11, MUSTN1, MYBPC2, MYH7, MYOG, MYOM1, N4BP3, NCALD, NCF4, NFKBIE, NHERF2,
NID2, NLK, NOS1, NOS3, NPR3, NSUN3, NTS, NUP214, OSBPL3, PAMR1, PARP3, PCDH1, PCDH9, PCDHB16, PDE11A, PECAM1, PFDN4, PHF6, PI4K2B, PIGH, PJA2, PKN3, PLA2G4A, PLAC8, PLAGL1,
PNPT1, POLG2, POMP, POSTN, PPP1R3E, PPP2R2D, PRKCA, PRKCB, PRM3, PRND, PTGS1, PTHLH, PTN, PTPRE, PXDN, RAMP2, RASIP1, RASSF10, RASSF5, RBP1, RFTN2, RFX3, RHOJ, RICTOR, RIPK3,
RIPPLY2, RNF31, RPA1, RPGRIP1, RPS13, RRN3, RUNDC3B, S100A10, S100A4, S100A5, S100A6, SAMD4B, SAP30L, SAR1A, SCRG1, SEC16B, SEMA3G, SERTAD4, SFRP2, SFXN3, SGMS2, SH3BGRL2, SHISA2, SHISA5, SLAMF8,
SLBP, SLC11A2, SLC15A3, SLC25A24, SLC35G1, SLC41A2, SMAD1, SNCG, SOX9, SPNS2, ST8SIA6, STARD6, STK26, STK32C, STMN2, STUB1, SVEP1, TAT, TBX1, TEK, TES, TEX15, TFPI2, TGFBI, TIE1,
TIMM13, TIMP1, TM4SF1, TMEM207, TNFSF4, TOMM20L, TRAFD1, TSPAN2, TSPAN5, TSPAN6, TTC9, TUBB6, UBE3C, UBR1, UPK1B, UTP4, VIM, VPS45, ZBED3, ZC3HAV1, ZCCHC9, ZFX, ZNF628
